estradiol-1666
Homo sapiens, Harmonizome dataset CMAP Signatures of Differentially Expressed Genes for Small Molecules

Set type: small molecule perturbation
Association: gene-small molecule associations by differential expression of gene following small molecule perturbation
Measurement: gene expression by microarray

Increased expression (100):
ABHD2, ADAM22, ADTRP, ALKBH4, APOE, ARTN, ATAT1, BAX, BCL2L11, CACTIN, CASKIN2, CDC25C, CEBPA, CELSR2, CNOT4, COL1A1, CORT, CTBS, DLG5, DLGAP4, DNAJB12, EGR3, ESR2, FDX1, FKBP8,
FSCN1, FUT4, GAB1, GNG3, GPSM3, H2AC17, H2AC18, HEY2, HIRA, HLA-DRB6, HOMER3, HOXB7, IFT25, IPO8, JAG1, KDM4C, KDM8, KIAA0040, KLHL25, LBP, LONP2, LOXL3, LPP, LRRC37A2, MALL,
MED25, MINK1, MPPE1, MTF2, MYBL1, NAV2, NPIPB3, NT5DC3, OLFML2A, PARD6B, PIM2, PPP2R3A, PPT2, PRLR, PTBP3, PTPRA, RAB2A, RAB36, RAD54L2, RBM5, RET, RNF2, RPS28, S100A2, SERPINA5,
SERPINB9, SETD2, SGK1, SHB, SHC1, SLC1A4, SLC7A11, SMG7, SPHK2, SPTLC2, STAT5B, SYBU, TBKBP1, TNFRSF10B, TREX1, TRIO, UBAP2L, UBE2D4, UGCG, UNC119, VAX2, VGF, WSB1, ZBTB40, ZFP64

Decreased expression (98):
ABHD18 ABLIM3 ACAD10 ACTR8 ADGRE5 AMPD2 AMT ANKRD36 ANKRD40 ARMC6 BCL2L2 BMP4 C10orf88 CCS CCT6B CD302 CHML CLDN4 CLSPN CNKSR1 CNNM1 CRLF1 CUL9 CYP1A1 DUSP13B
EFNA1 EIF2AK2 EPHA4 EPN3 FOXI1 GCHFR GLCE GPR19 GSTA4 GSTM4 H2AC11 H2AC16 HDAC4 HLA-J ID3 INPP5J IRF2 JADE1 KBTBD11 KCNN4 KLF3 KREMEN2 LIME1 LOC390998 LY6D
MAP3K14 MAPKBP1 MBOAT2 MMP15 MTMR11 MUL1 NUDT18 OSGEPL1 OTUB2 OTUD3 PARP16 PEX26 PLEKHG6 PLEKHM2 PTK6 RECQL4 RIPK1 RIPK4 RNASEL RPAP2 SCAI SCPEP1 SETD1A SIRT6 SLC17A5
SLC4A8 SLC6A14 SMA4 SND1-IT1 SYCP2 SYT17 TBC1D17 TBX19 TINF2 TMEM120B TMEM121 TPST2 TRNAU1AP TSPAN1 TTC33 TXLNG URM1 USB1 VPS33A ZC3H12A ZFTA ZMAT5 ZNF324
